Organism: Homo sapiens
Source: Enrichr library LINCS L1000 Chem Pert Consensus Sigs
Set type: genes differentially expressed after treatment with a drug or compound
Resource: https://maayanlab.cloud/sigcom-lincs/#/Download

Up-regulated or higher (247):
KCNJ16 ITPKB MYH10 HSP90AA1 NXN ADH1B TP53I3 FHL1 SERPINA5 FN1 SAMD4A IDI1 FASTKD5 KCTD12 JAM2 ZMIZ1 SPARCL1 TBP CYTL1 HEY1 NID2 CAPN3 SPRR1B ACAT1 CADM1
CLEC3B BEX3 OXTR LRRN3 ITIH5 KRT14 MRPL15 HYOU1 ZFHX4 FABP4 FDPS CD93 FABP5 OLFML3 LAMP5 S100B ANOS1 ANGPTL2 ISLR LUM CORO1A PRRX1 FBLN5 LAMB1 KRT5
ATP6V1C1 LYPLA1 FRZB DPT GPX3 THBS2 CCN2 CTNND1 KLK5 C1QA CBX1 AEBP1 TUBB2B SRPX CCNG2 PLEKHB1 PCNA LAP3 GIMAP6 ACLY LRRC15 ERG ATF3 DLD SH3TC1
SLC26A3 NRN1 FKBP5 SELENOP SPINK1 A2M FGF9 F13A1 TIMP3 RBP4 IL6R FSTL1 SLC39A14 CXCL14 ENPP2 BBOX1 MXRA8 DEPP1 CRABP1 CA4 ACTA2 SOX9 MEOX2 SC5D MUC2
GPX7 MCOLN1 TMEM70 FAM107A RPS4Y1 TM7SF2 FDX1 RPS6KA1 TP63 TMEM135 ID3 CPE USP22 CKS2 C7 INAVA SPHK1 GPRC5B HMMR ADIPOQ CLU TUBA1A PCOLCE SPINK5 DPYSL2
STAB1 HOXA5 LPIN1 MYBPC1 ASS1 APOD ITM2A GGT1 ATP6V1H FERMT2 FABP7 COL11A1 SERPINF1 ACSL3 ABAT GSPT2 BACH2 FOXN3 ABCA8 TRAPPC4 NEFM MCAM PEG10 CX3CR1 CTSG
SCNN1B PLP1 SYNM CLDN8 CSRP2 GNAS ALOX5AP MXRA5 PCDH9 DLAT CRYAB GMFG HCLS1 GPC3 ZNF43 LOX IL32 MSMO1 ANK2 CCL21 FEZ1 THY1 UBE2C S100A8 RFTN1
CDH11 LIPG ZFP36L2 MAP1LC3B SFRP4 SGCE GOLGA8H TGFBR2 CD36 IKZF1 HMGCS1 CD163 HILPDA IPO13 ADRA2A TFF3 ATP6V1D CCN1 GLOD4 PLA2G2A PRPSAP1 DCN ASPN ACKR3 SPINK2
LTF AFP SPARC C3 GEM TYRP1 ANGPT2 CXCL12 MKNK1 MFNG PLTP ELN PHYH PNP NTRK2 IL16 TAGLN DLC1 FST ACKR1 FCGBP CCDC47 ADAMTS1 LAMA2 SASH3
NCF4 PTGER4 ARMCX6 BMP7 SLIT2 LAMTOR3 RCAN1 KPNA2 LSS LSP1 CLIC5 STUB1 MFAP4 SCGB2A2 DAB2 LCP1 AQP1 TMEM50B DHCR7 PKIA CNN3 NPIPB3

Down-regulated or lower (246):
PPP1R11, DPP4, MLF2, CD9, NCKAP1, MYCL, TRIB2, RAMP1, MBTPS1, GRIA2, FOSB, NRGN, DUSP5, CDH2, PLXNB2, SLC7A11, PRPF4, TNFSF10, ADAM19, PGLS, STEAP1, FXYD3, COL1A2, ANXA10, PHLDA1,
TBC1D2, SIAH2, SORBS2, PMEPA1, ENC1, GZMB, JUN, TLR4, LSM2, CDC42EP3, HSD11B1, PTGER2, BMP6, COL4A5, SLC25A37, TSPO, MOCOS, HLA-DQA1, EML3, ALDH5A1, OLFM4, DFFB, PON2, NT5E, NUDT4,
SMS, CTH, SLC14A1, SRC, ATP2B1, MPP1, AGRN, MAP3K5, RNF5, SEMA4C, LTBP3, RAI14, IDS, JUP, TENT5C, MGAT4B, GC, SDS, APOC1, CPS1, MEIS1, NOD2, PLCB3, NFIC, MICAL2,
CFB, KIF2C, TMEM100, TBC1D9, NR2F6, ELANE, TBC1D8, PLAUR, JUNB, TLE5, CST3, MLPH, APOBEC3A, AHNAK, ITGB3, KAT2B, CCL4, WFDC2, RIMBP2, HPX, KCNN4, PDE4A, PLBD1, DVL1, BASP1,
TPM2, SMAD6, CDK6, FKBP1B, SEC62, LYPD1, GAD1, MMP7, CYP3A5, PLAAT4, CCR5, TSC22D1, ANO1, ELF3, R3HDM2, TGFB1I1, PRKCB, HSD17B6, CAPG, NPTXR, AZGP1, AMIGO2, SERPINB1, NBL1, AMMECR1,
FAXDC2, SEC61G, EREG, NRIP3, TGFBI, PRKCI, PARP12, STIMATE, PXN, ESR1, TBC1D9B, S100P, FECH, IFITM1, RAB20, CITED2, RAB3A, EPHX1, CLIC1, LTBR, TBX3, RGS4, ORM1, STK26, STX1A,
CDK14, USP3, CAPN2, GZMA, MS4A3, CEP70, GPX1, FIS1, CAV2, BST2, MT2A, CRYM, BID, AQP9, DHRS3, ANPEP, IL7R, PIR, SLC4A1, PPP1R3C, AMPD2, NLGN4X, EPB41L1, DACH1, MXI1,
PFN1, CADPS2, F12, PXMP2, CSTB, BPGM, KRT18, SHB, MYBL1, SVIL, BIK, MMP12, RNF167, TGM2, ACP5, MAP4K3, HMGA1, FLOT1, LGALS3, CAPNS1, TNFAIP2, KLHDC10, GCLC, EIF5A, SYT1,
FRY, PPP1R15A, AHSP, DRAP1, CYP2E1, XK, HPSE, RAB8A, GNA11, IGFBP2, METRN, IDO1, ALDH2, FOXJ2, CCK, CD55, NKG7, ALAS2, LCN2, GPX2, RARRES1, FTH1, DYNLT1, GPRC5A, MTMR11,
COPS7A, FOXF1, TMEM158, BMI1, ALDH3A1, STEAP3, PLSCR3, BEX1, SLC44A4, WNT5A, BCHE, CHST1, PHLDA2, SLC22A4, CUX1, NR1H2, GDF15, TSPAN5, SRD5A1, GNAQ, CEACAM6

Gene list: CMAP-CRCGN-CB7992112
